Organism: Homo sapiens
Source: Harmonizome dataset Tahoe Therapeutics Tahoe 100M Perturbation Atlas
Set type: drug perturbation
Association: gene-drug perturbation associations by differential expression of gene following drug perturbation
Measurement: gene expression by RNA-seq

Increased expression (100):
FGFR2 CTNNB1 TMSB10 GMDS GAPDH POTEF LMO7 RPL35A CEMIP HSPA5 HSP90AA1 PTMA SPTBN1 NPSR1 FAT1 RPL23 FTL S100A10 HSP90B1 ASPH CEACAM5 ITGA6 CEACAM6 ANXA2 KRT18
RPS6 PDIA3 MAML2 MYOF KRT8 BCL2L1 RPLP1 S100A6 ITGA2 DOCK5 ACTG1 FLNB CALR P4HB ACTN4 AKAP13 YWHAB RPS25 GDA ANLN HMGA1 TPT1 RPS19 EZR CLTC
PDIA4 ENO1 HNRNPA2B1 LRRFIP1 TPM4 S100A9 AGR2 SMAD3 EMP1 DSTN EPS8 TAF15 SLTM RRM2 ADAM9 EEPD1 ZFAND3 SIK3 RPS14 ESYT2 UBASH3B RPL9 RPS17 GPRC5A S100A11
RAB7A ASAP2 KMT2C RPL7A KRT19 COBL PDIA6 YWHAZ H1-0 YAP1 PRRC2C EFNA5 APLP2 RPS8 SREBF2 MCU DLC1 EHBP1 SMC1A TUBA1B FRMD5 CHCHD2 SLC20A2 RPL19 NCEH1

Decreased expression (100):
- NUPR1 (nuclear protein 1, transcriptional regulator)
- TMEM123 (transmembrane protein 123)
- FRY (FRY microtubule binding protein)
- ATF5 (activating transcription factor 5)
- VEGFA (vascular endothelial growth factor A)
- RALGAPA2 (Ral GTPase activating protein catalytic subunit alpha 2)
- PABPC1 (poly(A) binding protein cytoplasmic 1)
- ZKSCAN1 (zinc finger with KRAB and SCAN domains 1)
- PHF3 (PHD finger protein 3)
- GFPT1 (glutamine--fructose-6-phosphate transaminase 1)
- AKAP9 (A-kinase anchoring protein 9)
- FAAH2 (fatty acid amide hydrolase 2)
- PNRC1 (proline rich nuclear receptor coactivator 1)
- SLC38A2 (solute carrier family 38 member 2)
- HLA-E (major histocompatibility complex, class I, E)
- CLDN4 (claudin 4)
- IFI6 (interferon alpha inducible protein 6)
- KLF5 (KLF transcription factor 5)
- SYNE2 (spectrin repeat containing nuclear envelope protein 2)
- SQSTM1 (sequestosome 1)
- TBL1XR1 (TBL1X/Y related 1)
- CCDC146 (coiled-coil domain containing 146)
- FOXP1 (forkhead box P1)
- ARL6IP1 (ARL6 interacting reticulophagy regulator 1)
- XAF1 (XIAP associated factor 1)
- ARID5B (AT-rich interaction domain 5B)
- RAB40B (RAB40B, member RAS oncogene family)
- ALPK1 (alpha kinase 1)
- CLINT1 (clathrin interactor 1)
- LDLRAD4 (low density lipoprotein receptor class A domain containing 4)
- GPX2 (glutathione peroxidase 2)
- ELF3 (E74 like ETS transcription factor 3)
- NCOA7 (nuclear receptor coactivator 7)
- NIPSNAP2 (nipsnap homolog 2)
- DDX60 (DExD/H-box helicase 60)
- TXNIP (thioredoxin interacting protein)
- CALCOCO2 (calcium binding and coiled-coil domain 2)
- GOLGB1 (golgin B1)
- PARP14 (poly(ADP-ribose) polymerase family member 14)
- APOL6 (apolipoprotein L6)
- DDIT3 (DNA damage inducible transcript 3)
- ZMYND8 (zinc finger MYND-type containing 8)
- SLFN5 (schlafen family member 5)
- DHRS3 (dehydrogenase/reductase 3)
- CAPN5 (calpain 5)
- TMF1 (TATA element modulatory factor 1)
- POF1B (POF1B actin binding protein)
- WASL (WASP like actin nucleation promoting factor)
- ZBTB20 (zinc finger and BTB domain containing 20)
- PRKN (parkin RBR E3 ubiquitin protein ligase)
- CDK19 (cyclin dependent kinase 19)
- BNIP3L (BCL2 interacting protein 3 like)
- SAMD12 (sterile alpha motif domain containing 12)
- GCC2 (GRIP and coiled-coil domain containing 2)
- SLCO1B3 (solute carrier organic anion transporter family member 1B3)
- BCAS3 (BCAS3 microtubule associated cell migration factor)
- DDIT4 (DNA damage inducible transcript 4)
- FAM114A1 (family with sequence similarity 114 member A1)
- PTPRF (protein tyrosine phosphatase receptor type F)
- EIF2AK2 (eukaryotic translation initiation factor 2 alpha kinase 2)
- JUN (Jun proto-oncogene, AP-1 transcription factor subunit)
- LRRTM4 (leucine rich repeat transmembrane neuronal 4)
- PATJ (PATJ crumbs cell polarity complex component)
- FOS (Fos proto-oncogene, AP-1 transcription factor subunit)
- KLHL24 (kelch like family member 24)
- AUH (AU RNA binding methylglutaconyl-CoA hydratase)
- RNF24 (ring finger protein 24)
- SMCHD1 (structural maintenance of chromosomes flexible hinge domain containing 1)
- PYGB (glycogen phosphorylase B)
- TBC1D8B (TBC1 domain family member 8B)
- ALDOC (aldolase, fructose-bisphosphate C)
- RSAD2 (radical S-adenosyl methionine domain containing 2)
- TRIM56 (tripartite motif containing 56)
- RAD51B (RAD51 paralog B)
- PFKFB3 (6-phosphofructo-2-kinase/fructose-2,6-biphosphatase 3)
- ATXN7L1 (ataxin 7 like 1)
- NARS1 (asparaginyl-tRNA synthetase 1)
- SEC62 (SEC62 preprotein translocation factor)
- PIWIL4 (piwi like RNA-mediated gene silencing 4)
- TCEA1 (transcription elongation factor A1)
- SERINC5 (serine incorporator 5)
- N4BP2L2 (NEDD4 binding protein 2 like 2)
- MTHFD2 (methylenetetrahydrofolate dehydrogenase (NADP+ dependent) 2, methenyltetrahydrofolate cyclohydrolase)
- SCAPER (S-phase cyclin A associated protein in the ER)
- URI1 (URI1 prefoldin like chaperone)
- KDELR1 (KDEL endoplasmic reticulum protein retention receptor 1)
- IQGAP2 (IQ motif containing GTPase activating protein 2)
- PPP1R1B (protein phosphatase 1 regulatory inhibitor subunit 1B)
- ETV6 (ETS variant transcription factor 6)
- PLSCR1 (phospholipid scramblase 1)
- ZNF292 (zinc finger protein 292)
- ADAMTS17 (ADAM metallopeptidase with thrombospondin type 1 motif 17)
- EXOC4 (exocyst complex component 4)
- SDCBP2 (syndecan binding protein 2)
- SP100 (SP100 nuclear body protein)
- ARCN1 (archain 1 coat protein complex I subunit delta)
- NCOA1 (nuclear receptor coactivator 1)
- ZNF217 (zinc finger protein 217)
- IFITM1 (interferon induced transmembrane protein 1)
- ADAM28 (ADAM metallopeptidase domain 28)

Set: APTO-253_KATO III
APTO-253 perturbation in KATO III cell line (Tahoe Therapeutics)
